Silenced gene: ITGB3BP
Species: Homo sapiens
Database: CM4AI KOLF21J CRISPRi Gene Perturbation Atlas, Harmonizome

Up-regulated genes (223):
ABCC11 ABCD2 ABCG4 ABHD14A ABRA ACER2 ACP4 ACSL5 ACSM3 ADGRA1 ADGRF5 ADK ANO7 AOC1 APOC4 AQP10 ASIC4 ASRGL1 B3GNT8 B4GALNT2 BCAS1 BCL2L15 BLVRA BMP5 BPI
C2CD2 C4orf17 C5AR1 CALML6 CAPN9 CCDC17 CD300LF CD48 CES1 CHI3L1 CHRNA6 CIMAP1C CLCA2 CLDN34 CLEC12A CLEC14A CLEC9A CMTM2 COL15A1 COL20A1 COX5B CPA5 CPSF1 CRYGA CTRB1
CTXN1 CYP3A43 DCP1A DGKB DLGAP4 DND1 EFCAB3 EFCC1 EIF2A EIF3F ELAVL1 ENGASE EPPIN EXOC1L FABP2 FAM3B FAM9B FGL2 FLACC1 FOXC2 FSHR GAL3ST2 GALR3 GATA6 GEMIN6
GLYAT GNG12 GNGT2 GPR22 GPR26 GSTA1 HCRTR2 HES7 HGD HIPK4 HSPA4 HSPB9 ICAM2 IFITM5 IL1A ILDR2 ITGA10 ITGAL ITPA KIAA1586 KIFC2 KLHL41 KRTAP5-10 LILRB3 LIPC
LMOD2 LOC124903372 LTC4S LY6G5C LY6K LY6S LYZ LZTFL1 MANSC4 MAOA MCHR2 METTL21A MIP MPP4 MRC1 MSANTD1 MTUS2 MUC20 MYEOV NATD1 NCAPH NDRG1 NEUROD4 NOL4 NOTCH2NLB
NPHP1 NPIPB8 NPIPB9 NUP107 NUP188 NUTM2F OCM OR2A1 OR52H1 OR52P1 OR5A1 OR7C1 OSMR OVCH1 PAGE2B PARK7 PDE7B PDK4 PGC PHLDB3 PI16 PITX3 PLXNB3 PNPLA1 PPEF2
PRB2 PRG4 PVRIG PXT1 RAB32 RAD21L1 RAD54B RANBP3L RASAL3 RBM12B REXO4 RNF123 RUBCNL RUMY1 SBSN SCAMP1 SELP SGCB SI SIGLEC15 SLC22A25 SLC25A34 SLC25A52 SLC26A1 SLC35E4
SLC38A8 SLC6A13 SLC6A4 SLC9A5 SLCO2B1 SLN SMARCC2 SMYD1 SOFU1 SORBS2 SOX18 SPATA4 SPINK13 STAC3 STRBP SYT15 TARM1 TARS1 TBPL2 TBX1 TBX15 TCIM TDRD6 TEKT5 TESPA1
TEX26 TF TIMM17B TM4SF20 TMCO2 TMEM238L TNFSF10 TNPO1 TSPAN19 TSSC4 TTC36 TTC9B TTI1 TYR UNCX WDR64 WNT2 WT1 ZAN ZIC4 ZNF444 ZNF556 ZNF575
